Organism: Homo sapiens
Source: Harmonizome dataset Tahoe Therapeutics Tahoe 100M Perturbation Atlas
Set type: drug perturbation
Association: gene-drug perturbation associations by differential expression of gene following drug perturbation
Measurement: gene expression by RNA-seq

Increased expression (100):
- HSPA5 (heat shock protein family A (Hsp70) member 5)
- FTH1 (ferritin heavy chain 1)
- BHLHE40 (basic helix-loop-helix family member e40)
- AHNAK (AHNAK nucleoprotein)
- SQSTM1 (sequestosome 1)
- HSP90AB1 (heat shock protein 90 alpha family class B member 1)
- EEF2 (eukaryotic translation elongation factor 2)
- VIM (vimentin)
- SERPINE1 (serpin family E member 1)
- KCNMA1 (potassium calcium-activated channel subfamily M alpha 1)
- SOD2 (superoxide dismutase 2)
- COL5A1 (collagen type V alpha 1 chain)
- LMNA (lamin A/C)
- CALR (calreticulin)
- FLNA (filamin A)
- CDH13 (cadherin 13)
- CANX (calnexin)
- ABCA1 (ATP binding cassette subfamily A member 1)
- TNIP1 (TNFAIP3 interacting protein 1)
- CCND1 (cyclin D1)
- ANXA2 (annexin A2)
- ADAMTS6 (ADAM metallopeptidase with thrombospondin type 1 motif 6)
- NDRG1 (N-myc downstream regulated 1)
- RND3 (Rho family GTPase 3)
- P4HB (prolyl 4-hydroxylase subunit beta)
- HLA-E (major histocompatibility complex, class I, E)
- IGFBP3 (insulin like growth factor binding protein 3)
- FN1 (fibronectin 1)
- ZFP36L1 (ZFP36 like 1 zinc finger CCCH-type)
- ABL2 (ABL proto-oncogene 2, non-receptor tyrosine kinase)
- TRIO (trio Rho guanine nucleotide exchange factor)
- PLEC (plectin)
- MSI2 (musashi RNA binding protein 2)
- PTMA (prothymosin alpha)
- KRT18 (keratin 18)
- MYH9 (myosin heavy chain 9)
- PODXL (podocalyxin like)
- LOC112694756 (uncharaterized LOC112694756)
- SPTBN1 (spectrin beta, non-erythrocytic 1)
- ZEB1 (zinc finger E-box binding homeobox 1)
- ADM (adrenomedullin)
- JUN (Jun proto-oncogene, AP-1 transcription factor subunit)
- SFTPA2 (surfactant protein A2)
- HLA-B (major histocompatibility complex, class I, B)
- P4HA2 (prolyl 4-hydroxylase subunit alpha 2)
- GOLGA4 (golgin A4)
- EIF1 (eukaryotic translation initiation factor 1)
- PPP1R15A (protein phosphatase 1 regulatory subunit 15A)
- FSTL1 (follistatin like 1)
- DDIT4 (DNA damage inducible transcript 4)
- HSP90B1 (heat shock protein 90 beta family member 1)
- ABI3BP (ABI family member 3 binding protein)
- GARS1 (glycyl-tRNA synthetase 1)
- LOXL2 (lysyl oxidase like 2)
- YWHAG (tyrosine 3-monooxygenase/tryptophan 5-monooxygenase activation protein gamma)
- AKAP12 (A-kinase anchoring protein 12)
- LDHA (lactate dehydrogenase A)
- TNFRSF10B (TNF receptor superfamily member 10b)
- HDLBP (high density lipoprotein binding protein)
- PALM2AKAP2 (PALM2 and AKAP2 fusion)
- TPT1 (tumor protein, translationally-controlled 1)
- THBS2 (thrombospondin 2)
- ITPR3 (inositol 1,4,5-trisphosphate receptor type 3)
- VEGFA (vascular endothelial growth factor A)
- NEFL (neurofilament light chain)
- TM4SF1 (transmembrane 4 L six family member 1)
- CALU (calumenin)
- INSIG1 (insulin induced gene 1)
- HLA-A (major histocompatibility complex, class I, A)
- YWHAE (tyrosine 3-monooxygenase/tryptophan 5-monooxygenase activation protein epsilon)
- WAC (WW domain containing adaptor with coiled-coil)
- TTC3 (tetratricopeptide repeat domain 3)
- RAD23B (RAD23 nucleotide excision repair protein B)
- SLC5A3 (solute carrier family 5 member 3)
- IARS1 (isoleucyl-tRNA synthetase 1)
- COL6A1 (collagen type VI alpha 1 chain)
- GOLGA2 (golgin A2)
- TMSB10 (thymosin beta 10)
- PABPC1 (poly(A) binding protein cytoplasmic 1)
- GNPDA1 (glucosamine-6-phosphate deaminase 1)
- RAB7A (RAB7A, member RAS oncogene family)
- ERO1A (endoplasmic reticulum oxidoreductase 1 alpha)
- HILPDA (hypoxia inducible lipid droplet associated)
- FSCN1 (fascin actin-bundling protein 1)
- SLC39A11 (solute carrier family 39 member 11)
- EGLN1 (egl-9 family hypoxia inducible factor 1)
- SP100 (SP100 nuclear body protein)
- COL4A2 (collagen type IV alpha 2 chain)
- ATP1B1 (ATPase Na+/K+ transporting subunit beta 1)
- RAB1A (RAB1A, member RAS oncogene family)
- TMSB4X (thymosin beta 4 X-linked)
- KLF6 (KLF transcription factor 6)
- AKT3 (AKT serine/threonine kinase 3)
- IRF1 (interferon regulatory factor 1)
- APP (amyloid beta precursor protein)
- COPA (coat protein complex I subunit alpha)
- L1CAM (L1 cell adhesion molecule)
- SERPINE2 (serpin family E member 2)
- YWHAZ (tyrosine 3-monooxygenase/tryptophan 5-monooxygenase activation protein zeta)
- FMNL2 (formin like 2)

Decreased expression (100):
- DCBLD2 (discoidin, CUB and LCCL domain containing 2)
- PLAT (plasminogen activator, tissue type)
- CD44 (CD44 molecule (IN blood group))
- NAV1 (neuron navigator 1)
- ERRFI1 (ERBB receptor feedback inhibitor 1)
- ITGA2 (integrin subunit alpha 2)
- GAPDH (glyceraldehyde-3-phosphate dehydrogenase)
- MT2A (metallothionein 2A)
- WWTR1 (WW domain containing transcription regulator 1)
- ZBTB20 (zinc finger and BTB domain containing 20)
- NHS (NHS actin remodeling regulator)
- SVIL (supervillin)
- TFPI (tissue factor pathway inhibitor)
- STAT1 (signal transducer and activator of transcription 1)
- MB21D2 (Mab-21 domain containing 2)
- NFKBIZ (NFKB inhibitor zeta)
- FNDC3B (fibronectin type III domain containing 3B)
- IFIT3 (interferon induced protein with tetratricopeptide repeats 3)
- S100A10 (S100 calcium binding protein A10)
- DHRSX (dehydrogenase/reductase X-linked)
- GLIS3 (GLIS family zinc finger 3)
- AVL9 (AVL9 cell migration associated)
- MYADM (myeloid associated differentiation marker)
- GPC6 (glypican 6)
- ANKRD36 (ankyrin repeat domain 36)
- SP3 (Sp3 transcription factor)
- NEK7 (NIMA related kinase 7)
- RFTN1 (raftlin, lipid raft linker 1)
- KLF7 (KLF transcription factor 7)
- TENT5A (terminal nucleotidyltransferase 5A)
- RAI14 (retinoic acid induced 14)
- TDRD7 (tudor domain containing 7)
- KIFAP3 (kinesin associated protein 3)
- RIPK1 (receptor interacting serine/threonine kinase 1)
- LHFPL6 (LHFPL tetraspan subfamily member 6)
- ASPM (assembly factor for spindle microtubules)
- ITGB1 (integrin subunit beta 1)
- LRRFIP1 (LRR binding FLII interacting protein 1)
- SLFN5 (schlafen family member 5)
- FER (FER tyrosine kinase)
- DDX60L (DExD/H-box 60 like)
- SMURF2 (SMAD specific E3 ubiquitin protein ligase 2)
- ATP13A3 (ATPase 13A3)
- PPFIBP1 (PPFIB scaffold protein 1)
- YEATS2 (YEATS domain containing 2)
- RASA2 (RAS p21 protein activator 2)
- PSD3 (pleckstrin and Sec7 domain containing 3)
- SPDL1 (spindle apparatus coiled-coil protein 1)
- C1GALT1 (core 1 synthase, glycoprotein-N-acetylgalactosamine 3-beta-galactosyltransferase 1)
- RNF144A (ring finger protein 144A)
- STC1 (stanniocalcin 1)
- OSMR (oncostatin M receptor)
- LRRTM4 (leucine rich repeat transmembrane neuronal 4)
- DKK1 (dickkopf Wnt signaling pathway inhibitor 1)
- CFLAR (CASP8 and FADD like apoptosis regulator)
- LYST (lysosomal trafficking regulator)
- MTSS1 (MTSS I-BAR domain containing 1)
- UAP1 (UDP-N-acetylglucosamine pyrophosphorylase 1)
- HGSNAT (heparan-alpha-glucosaminide N-acetyltransferase)
- SIPA1L3 (signal induced proliferation associated 1 like 3)
- TRPC1 (transient receptor potential cation channel subfamily C member 1)
- RSAD2 (radical S-adenosyl methionine domain containing 2)
- PDE4D (phosphodiesterase 4D)
- RBMS3 (RNA binding motif single stranded interacting protein 3)
- SERPINB6 (serpin family B member 6)
- TXNIP (thioredoxin interacting protein)
- ANK2 (ankyrin 2)
- DCUN1D3 (defective in cullin neddylation 1 domain containing 3)
- NF1 (neurofibromin 1)
- CENPF (centromere protein F)
- CAPRIN1 (cell cycle associated protein 1)
- ABCC4 (ATP binding cassette subfamily C member 4 (PEL blood group))
- ACTR2 (actin related protein 2)
- SPATS2L (spermatogenesis associated serine rich 2 like)
- CEP170 (centrosomal protein 170)
- VOPP1 (VOPP1 WW domain binding protein)
- FSD1L (fibronectin type III and SPRY domain containing 1 like)
- ANKRD12 (ankyrin repeat domain 12)
- S100A9 (S100 calcium binding protein A9)
- IFI44 (interferon induced protein 44)
- ID1 (inhibitor of DNA binding 1)
- SNX14 (sorting nexin 14)
- EHBP1 (EH domain binding protein 1)
- VGLL4 (vestigial like family member 4)
- S100A4 (S100 calcium binding protein A4)
- IDS (iduronate 2-sulfatase)
- RRM2 (ribonucleotide reductase regulatory subunit M2)
- CDK19 (cyclin dependent kinase 19)
- SMAD3 (SMAD family member 3)
- KLF12 (KLF transcription factor 12)
- ZNF721 (zinc finger protein 721)
- DYNLT1 (dynein light chain Tctex-type 1)
- PRKCSH (PRKCSH beta subunit of glucosidase II)
- TXNRD1 (thioredoxin reductase 1)
- VEGFC (vascular endothelial growth factor C)
- PPP1R12A (protein phosphatase 1 regulatory subunit 12A)
- HIBCH (3-hydroxyisobutyryl-CoA hydrolase)
- ANKRD36C (ankyrin repeat domain 36C)
- GSE1 (Gse1 coiled-coil protein)
- PHC3 (polyhomeotic homolog 3)

Set: Tirabrutinib (hydrochloride)_A-172
Tirabrutinib (hydrochloride) perturbation in A-172 cell line (Tahoe Therapeutics)
